Gene list: Harpagoside
Species: Homo sapiens
Database: Enrichr library LINCS L1000 Chem Pert Consensus Sigs
Set type: genes differentially expressed after treatment with a drug or compound
Resource: https://maayanlab.cloud/sigcom-lincs/#/Download

Up-regulated or higher (245):
NDUFAB1, ZNF281, PRAME, COL1A1, AREG, MRPL42, RNASE2, HMGN1, HIC2, ANXA1, SLN, TIMM8B, COX7B, DMD, SMARCD3, EIF5A, OPN3, FBXO11, SLC35A5, ID1, MYL4, NTRK2, PMEPA1, WBP1L, TFDP1,
CDC25A, LSM5, FAM111A, TNNT1, RASSF2, ATP6V1D, SYT17, HDHD5, CALD1, ARHGDIB, LUM, SERPINB2, ATP5MC1, SLIRP, PTPRE, GASK1B, SLC38A2, METRN, NDUFB2, SCGB2A2, TCF7, PRG2, AOPEP, DYNLL1, KRT13,
TMX2, COL5A2, MAGEB2, F12, LAMP5, ISG15, BMP4, MAGEA12, AKAP7, MARCKSL1, PKIA, CLEC11A, PLSCR4, LMO2, DHRS2, DPY19L1, CHI3L2, ACTA2, CST6, CHSY1, DDX10, SHCBP1, CPS1, ATG3, GSTP1,
MKI67, COL9A3, SERPINA5, TTN, UQCRH, ATXN1, FASTKD5, TBX3, ARL4C, DDX21, MYOF, BGN, RSRP1, DKK1, PTCH1, MAOB, TYRP1, B3GNT2, KIAA0753, MTMR11, TREM1, STAR, CBX1, IGF2BP3, BSCL2,
SFRP4, MAGEA6, NUDT11, LEPR, IGSF3, EXO1, MX2, VCAN, MS4A1, ALDH3A2, ANXA10, ENC1, ME2, SUCLG2, FBXL12, LEPROTL1, TSPAN5, SELENOT, MYL1, GTF2H5, COL10A1, LY6D, CCN1, SRGN, FDX1,
AHR, WNT5A, FOXO1, MT1X, IDE, HS3ST1, ABLIM1, SPRR3, COL1A2, S100P, COL3A1, VIM, SSBP1, LBH, HOXB7, GREB1, CRIP1, PRDX2, SCD5, GOLGA8A, THBS2, ARL6IP1, RTN2, SNX11, PDP1,
POSTN, IRS1, ADH5, EREG, POPDC3, ARHGAP29, SGK1, MAGEA3, VPS35, ECD, DPYSL3, HACD3, KLK10, GALC, CLTB, CPOX, ID3, EGR2, TLE4, GATA4, ZBTB1, IFI6, TRPM4, P3H2, CDH2,
DLK1, KRT81, S100A12, COL6A3, CKM, TGFBI, RNASE3, EXTL2, PIP4K2B, HEY2, BRD7, GALNT10, DSG3, SLBP, NRCAM, KLK7, TMSB15A, ITFG1, TGFB2, FBXL5, MYH10, CFI, MYBPC1, MPO, PRDX3,
PEG3, HOXC6, HOPX, CXADR, KLK11, COX17, MRPS16, MBOAT7, MGP, HAL, NT5DC2, IFIT1, ELF1, MS4A3, TAGLN, ACTA1, ADO, MTCH2, TSHR, ZBTB18, CXCL5, CNOT4, TKTL1, FOS, RGS4,
TNNC1, GOLM1, TACSTD2, JAG1, RAB25, KLK6, FHOD3, TLR4, TPM2, ID4, AMIGO2, PDLIM5, KLHL9, SPARC, NLRP2, COL11A1, MYL2, TFAP2C, STK17A, CSRP1

Down-regulated or lower (245):
RBM3, CFB, IDO1, CCNG1, GMDS, CH25H, TSPYL5, GLO1, EIF1AY, SCML1, MYO1D, FASN, ASAP2, ATF3, GZMA, CCPG1, HMOX1, ABL1, MS4A4A, ARPP19, TSPAN4, HSPA2, MBP, PROM1, OSBPL1A,
TULP3, IFITM1, MAST2, RCAN2, NUCKS1, XBP1, CLDN10, AKR1C3, PEG10, ADAMDEC1, FDPS, HERPUD1, COCH, CLU, CCL19, ROCK2, C1QA, INSIG1, ZKSCAN1, FGFR1, HDLBP, MYO5C, CDKN2C, STK26, AKR1C2,
PXDN, ADH1C, CGA, CXCL13, AP1S2, NKG7, PENK, PLCB4, HPCAL1, KRAS, WDR45, GPX3, DPP4, SOX9, ASS1, TPBG, IFITM2, SMAD3, CPA3, PAK1, SLC44A4, TNFAIP6, CXCL11, FLT3, ENPP1,
IPO7, OLFM4, MED24, REG3A, CAMKK2, DDIT3, SOCS1, TOB1, SRPRA, CARMIL1, PTK2, CEACAM6, WDR37, PIP5K1B, RNF167, WIPI1, INSM1, CD40, GPX2, ITGB5, DENND1B, SLC25A6, BZW2, UBQLN2, RBP4,
LY6E, ADH1B, TGFBR3, SLC12A7, GCA, NSDHL, GREM1, FBL, SCNN1A, HYOU1, CXCL10, ZNF91, LACTB2, PFN2, HMGCS1, PHGDH, EIF2AK3, DHCR7, LPIN1, PAX6, RHOBTB3, MECOM, FAR2, TSPYL2, BHMT2,
KLHDC3, ACP5, NUPR1, SLAMF7, CLDN3, RARRES1, CHN1, ADAM28, ROBO1, CHGA, CCL8, CYP3A4, DEFB1, CTSK, ITM2B, APOD, ABHD4, GZMB, GAS6, GRN, CD209, PRDX4, AOX1, RNASE1, ANPEP,
PLPP3, SLC1A5, SELENBP1, MMP12, MLF2, FBLN1, FXYD2, SELENOP, TPSAB1, AUTS2, IFRD1, C1QB, CXCL1, TRAF5, FAM171A1, CXCL14, TBC1D16, GALNT6, UTP14A, SIX2, PSMF1, TSPAN1, CLGN, CXCL6, TMT1A,
PDK3, GPM6B, SFN, RYBP, GLUL, NR2F2, MCOLN1, CYP1B1, DOCK4, MSMO1, MFAP5, DAB2, AKR1C1, RPIA, STK39, ATF5, TLE1, TFPI2, TES, RHOC, STUB1, TBC1D9, OAT, SPART, MFAP4,
RTN1, MTHFD2, PDIA3, IDI1, C3, FIS1, DUSP3, PDLIM1, CXCL9, SIX1, ARHGEF10, BIN1, TNFRSF1A, ODAM, GNA11, CHRDL1, PHACTR2, SLC26A2, MMP9, EPS8, CHN2, CYB5R3, REG1A, REG1B, PDZK1IP1,
SVIL, RPL10, PPIB, CYP27A1, WBP2, PER3, ENPP2, PLAGL1, DDIT4, TPSB2, ABCB1, PLAC8, TTC39A, LPL, MMP10, CLDN4, TSC22D3, HSPA8, SERPINF1, RPS4Y1
